DHDDS
Homo sapiens, Harmonizome dataset CM4AI KOLF21J CRISPRi Gene Perturbation Atlas

dehydrodolichyl diphosphate synthase. The protein encoded by this gene catalyzes cis-prenyl chain elongation to produce the polyprenyl backbone of dolichol, a glycosyl carrier lipid required for the biosynthesis of several classes of glycoproteins. Mutations in this gene are associated with retinitis pigmentosa type 59. Alternatively spliced transcript variants encoding different isoforms have been described for this gene. [provided by RefSeq, Aug 2011] (NCBI Entrez Gene Database, 79947)

Set type: gene perturbation
Association: gene-gene perturbation associations by differential expression of gene A following perturbation of gene B
Measurement: gene expression by RNA-seq

Increased expression (284):
CSTL1, ANGPTL8, ACTA1, ADGRD1, NANOS3, ALX4, TP63, CHTF8, PLGLB1, GET4, KLRF1, PPP1R3A, EMILIN1, ROM1, FAM186B, NCR1, PDE1B, GJA5, FOXP2, TMEM255A, REM2, CER1, PLK5, PODNL1, FPR3,
SPNS2, HSPB2, CNTNAP4, CASP4, PGBDF, MYBPHL, NOD2, GNL1, DNAJC5G, SERPINE1, MBLAC1, GFRA3, SLC6A4, MC4R, FGL1, USP26, AP5S1, OR10A6, SLC25A41, FSCN3, MS4A15, EDDM3A, DCAF4L1, TNS4, LCN15,
HEPACAM2, CX3CR1, OR5V1, SPINK14, CRYGB, TAS2R19, PTGER3, GUCY2D, LRRC55, LRRC56, FFAR4, DET1, PAX7, OLIG2, FNDC7, ADH1A, MYOM3, UBE2U, HAS1, ABCG4, CORO6, COXFA4L2, IRAG2, KY, SIM1,
SPI1, PLN, FOXN4, TBC1D3L, SLC2A7, CYP2C8, LMNTD1, IFIT1B, PWWP3B, CBLIF, TOGARAM2, FAM90A20, CIMIP2C, TMSB15C, PNMA6F, LY6S-AS1, H3-7, CPHXL, MAJIN, TERB1, ELOA2, ERFE, BDKRB2, BDKRB1, CSAG1,
RNF113B, MIP, TFEC, KCNAB3, CLDN5, CLDN2, CCDC17, GGT6, LIPK, FPR2, SLC22A10, SLC9A3, CFAP45, OR2L2, CSAG3, SYT15, POU2F3, NPIPB8, OR10AG1, STARD6, VCX3A, ADPRH, EXOC3L4, ARMS2, NPFF,
TMPRSS11D, ACSM5, OXGR1, TMED6, CDC20B, MAMDC4, ETNPPL, AQP4, FAM163A, TAS2R50, RNASE13, PRM1, ZNF624, SLC13A2, CSNK1G2, SEMG1, ACSM1, FIGLA, AJAP1, RORC, COL11A2, TBPL2, IMPACT, APOH, GP1BB,
PCDHGB1, EBF3, GOLGA6B, CALHM3, UBAC1, GPR68, SOSTDC1, LHX2, BCL2L15, PSG3, LDLRAD2, SPRYD3, SERPINB5, SERPINB2, SERPINB3, EIF4E1B, OCM, ABCB9, PLET1, HTR1E, CLEC4D, VWA3B, IL40, MS4A1, ISL2,
CRTAM, SIAH3, PATE4, LRRC15, CNGB1, PRR15L, POPDC2, FXYD2, HHIPL2, TGM1, MAGEA12, ZC2HC1B, OR14A16, ITPKA, LPO, FADS6, HES2, EPHB3, SLC39A12, CCDC83, PLGLB2, TMEM86A, PRSS22, AREG, SPX,
ERN1, CEP152, UBN1, METTL24, BDP1, GPT2, SNX14, STK38, UNC5CL, STX19, PRSS27, CORO2B, TCTA, PDIA4, GID4, PEBP4, TCEAL2, MT1F, ECPAS, H2AC14, DEXI, SDR39U1, IQCE, HEATR1, SOX8,
TYMP, WARS2, MMAA, MYH7B, GLIS2, TMEM94, CEP85L, SPTAN1, MFSD8, SGCD, CYP3A5, NUDCD3, SDHAF2, KCNQ1, CARS1, PAQR9, NDUFA10, YWHAE, NECAP1, DNAH14, VOPP1, AP3D1, PSMD3, ERMP1, PPL,
MGAT4C, AHCY, MSH6, COL2A1, FAR2, LSM5, ZDHHC2, HECW1, GEMIN4, GPR87, RELCH, RAB21, LTBP3, PER2, MON1B, PROSER1, FOXK1, COL9A1, THOC6, PCLAF, TCP11L2, RBL1, PSPH, ZC4H2, CLP1,
LRRTM4, GTPBP1, TGFBR1, ZNF627, BLVRB, ACOT9, C6orf141, PC, IFT80

Decreased expression (125):
ADGRF3, PPP1R42, SNAP25, KREMEN2, TSPAN10, PNCK, TSHR, EP400, ASPG, FUT3, KCNH8, VASN, SLC23A1, B3GALNT1, TDRD6, B3GNT3, HCST, CTRL, WASHC1, VEGFD, SUCLG2, FKBP6, MUSTN1, PARVG, C19orf47,
MC1R, ULBP3, FCGR2A, RAB11FIP4, CYP2F1, PKNOX2, KBTBD12, PEAK3, PRAM1, RPA4, CHRFAM7A, SRRM5, GRB14, RNF19A, DGCR6, CNTD1, CD177, PP2D1, ATP8B1, C17orf75, ATP4A, SMCR8, EIF6, GOSR2, FBXO28,
FSD1, SEC13, PACSIN2, TRAF2, SMIM47, SEZ6, ZNF304, POLR2D, ZNF845, GNAL, PUSL1, VPS45, PCYOX1, PHKB, GNAO1, SNN, THAP11, G3BP2, TRO, FBXO31, LCOR, RIPPLY3, FCHSD1, RAB34, TLE3,
DPY19L3, NTMT2, TNK1, SYNDIG1L, POLM, ANGPTL1, WASHC5, ABCF1, TMT1B, TRRAP, JMJD4, SLC30A7, IFT56, FXYD5, SLC25A4, RAP2C, ZFP14, ZNF774, NBPF20, ITFG2, MAP3K20, SERP2, MARVELD1, CRNKL1, GRIK4,
ABHD6, ZNF350, GLG1, TFCP2L1, RSPO4, WDR13, UHRF1, TRAPPC10, CHD9NB, KCNMB4, NCBP1, NRF1, CCDC194, BLOC1S3, RAB27A, FBXL20, BAK1, RNF145, KDM3A, SLC16A12, FGF1, ARPP19, RFLNB, COG6, ZNF138
